Organism: Mus musculus
Source: Enrichr library Gene Perturbations from GEO
Set type: genes differentially expressed after knockdown, knockout, mutation or overexpression of the named gene
Resource: http://www.ncbi.nlm.nih.gov/geo/

Up-regulated or higher (377):
Krtap4-13, Tnfaip6, Il4i1b, Sfrp2, Klk10, Fcer1g, Orm1, Ccl12, C1ra, Cyp2f2, Cd209e, Edn1, Stard8, Tmem234, Slc7a10, Irgm2, Csf2rb2, Cyp2b10, Alox5ap, Krtap6-5, Serpinb2, Cd14, Gys2, 2310030G06Rik, Sectm1a,
Man1a, Adm, Trp53inp2, Iigp1, Vopp1, Il1b, Prss22, Samd4, 6820431F20Rik, Was, Suco, Irf9, Ccl22, Nfil3, Prg4, Cast, Klf10, Trim54, Itgb2, Aspn, Atp9b, Nebl, Antxr2, C2, Arrb1,
Atp1b1, Cytip, Gmppb, Tppp3, Acp3, Ca12, Clec7a, Vwa5a, Wipf1, Evi2b, Jchain, Cd48, Sprr1a, Ctsl, Aatf, Tnxb, Cfd, Lrrc20, Pdzrn3, Cd68, Lrrc2, Kdm5a, Tmod1, Lbp, Asb12,
Nrros, Kcne1, Cmah, Plek, Pla2g2e, Parp12, Ctla2b, Csf2rb, Cwc22, Rgl1, Mcpt4, Chac1, Aebp1, Il1r2, Kat2b, Pde4b, Ear2, Gask1b, Ms4a6b, Cald1, Ccl6, Foxc2, Serping1, Ndrg1, Ehbp1l1,
Pdzk1ip1, Rnase2b, Ifitm6, Emp1, Tlr1, Anpep, C3, Arhgap21, Btg2, Igh-VJ558, Ltb4r1, Pltp, Mmp11, Socs3, Ca2, Plac8, Mgl2, Dpt, Timp3, Ccn1, Cd207, Shisa5, 1200016E24RIK, Stbd1, Tinagl1,
Relb, Tpst2, Cdkn2b, F13a1, Cavin4, Itgb4, Flnb, Klk6, Cyba, Scin, Gbp3, Cdk2, Wnk1, Tgtp1, Cxcl13, Saa1, Apobec2, Pla1a, Serpinb1a, Ly6g6c, Rin1, Fpr2, Hyal1, S100a9, Slfn4,
Gypc, Mlf1, Csrp3, Cpz, Slc1a5, Socs2, Sox17, Slc43a3, Gpx3, Pinlyp, Slc1a1, Dnajb9, C4b, Oasl2, Cxcl2, Slc5a1, Cdsn, Cldn23, Il18rap, Atp2c2, Cfp, Fads3, Dmrt2, Dusp14, Mpz,
Ogn, Pira2, Thbs1, Tmem14c, Hsd3b7, Trim30d, C1qb, Ccl9, H2-T23, Gas6, Krtap4-2, Ifih1, C1qtnf3, Eppk1, Fcer1a, Sox9, Ccl17, Lcp1, St6galnac5, Plekhj1, Krt15, Cpe, Cd74, Casp12, Tnfaip2,
Pgam2, Clu, Fhl1, Il33, Ahsp, Pde7a, Ptprc, Cxcl12, Gdpd3, Sema3c, Pcolce2, Ctns, Eef1a2, Abcd1, Slc15a3, Pxk, Asb5, Cyp3a13, Cd209g, Creld2, Lcn2, Ly6c1, Ehf, Cd53, Grem2,
Calcb, Pld4, Lhpp, Lrg1, Krtap9-22, Hk2, Rasd1, Cd52, Smoc1, Igfbp6, Irf1, Ppargc1a, Mndal, Crisp1, Cd34, Selenow, Eno3, Fcna, Pdpn, Adamtsl4, Gdf10, Lgals6, H2-Ab1, Ankrd1, Psmb8,
Sprr2f, Krt77, Golt1b, Ppif, Cxcl9, Ccl24, Ccl7, Themis2, Stat3, Gbp6, Ccl11, Mmp10, Gpbp1l1, C1qc, Amd1, Adamts5, Ank, Twist1, Cst6, Mmp13, Icam1, Rgs2, Trip11, Dkk2, Tspan8,
Hpgds, Rdh1, Xirp1, Ifi204, Osmr, Slc24a3, Cox7a1, Krtap4-16, Cpa3, Cd209d, Gbp2, Mpo, Ca6, Xdh, Pf4, Gabarapl1, Dennd4c, Klf6, Aldh1a2, Mest, Krt72, Krtap9-3, Ccl3, Ifi47, Larp6,
Plet1, Ace2, Gpx2, Plcg2, Ptx3, Prkcd, Mmp3, Cd209b, Epgn, Ccn2, Myl1, Nnat, Usp25, Slc6a20a, Tcim, Bcl3, Trim16, Hspa5, Ccn3, Cma1, Mvp, Ccl2, Slc6a14, Tyrobp, Scd3,
Cap1, Crym, Hmox1, Slfn1, Arl6ip5, Npr1, Igfbp3, Mbip, Ptgs2, Uap1, Akr1c14, Efhd2, Folr2, Cbr2, Ackr1, Ercc1, Rtp4, Mrc1, Plvap, Krt80, Cyp7b1, Pdlim4, C78142, 2610005L07Rik, Spp1,
Bbox1, Lgr5, Eif1a, Ly6a, Dsc2, Smox, Klk7, Mep1a, D530037H12Rik, Atp12a, Lpgat1, Apoe, Errfi1, Cxcl1, Fpr-rs3, Ifitm3, Anxa3, Slc6a4, Cwh43, Crabp2, Lyz2, Gfpt2, H19, Pstpip2, Lyve1,
Tgfbi, Dab2

Down-regulated or lower (223):
2310010J17Rik, 3110009E18Rik, 4833441D16Rik, a, A330033J07Rik, Acacb, Acot13, Acsm3, Acss2, Alad, Aldh1l1, Alox8, Anln, Asf1b, Baiap2l1, Bambi, Bdh1, Birc5, Bmp8a, Casp14, Cbs, Ccna2, Ccnb1, Ccnb2, Ccne2,
Cdc20, Cdca5, Cdk1, Cenpa, Cenpf, Cenpk, Cenpq, Cep55, Cers4, Cetn3, Cfap36, Chi3l1, Chtf18, Ckap2, Cks1b, Cks2, Cldn8, Clec2g, Clk1, Col11a1, Col4a5, Cox6b2, Crabp1, Csprs, Cth,
Cybrd1, Cyp2e1, Cyp2g1, Dct, Defb3, Dennd2d, Dnai4, Dusp1, E2f8, Elovl3, Elovl6, Etv4, F630007L15Rik, Fads2, Fam117a, Fbp1, Flg, Fggy, Fos, Get3, Ggh, Gimap6, Gli1, Gm14326, Gm14399,
Gm9790, Gm9983, Gmnn, Gnb2, Gnmt, Gpc3, Gpr143, Gpr15lg, H2ac23, H2ax, H2az2, H2bc22, H2bc4, Haao, Haus1, Haus6, Hmgb2, Hmgb3, Hmgcs1, Hmgn5, Hoxa5, Hoxc13, Hrnr, Igf2r, Igfbp2,
Igfbp4, Il36rn, Ints6l, Jag1, Kif11, Kif20a, Kif22, Klf15, Klk8, Krt32, Krt35, Krt36, Krtap16-1, KRTAP16-6, Krtap19-5, Krtap5-2, Lce1a1, Lce1b, Lef1, Lig1, LOC100504949, LOC100505278, Mad2l1, Matn4, Mbd6,
Mc1r, Mcoln3, Mcub, Med4, Melk, Mettl8, MGC7817, Mis18bp1, Mki67, Mnd1, Mpp7, Mt4, Mtm1, Mybph, Ncapd2, Ncapg, Ncapg2, Ndufa6, Npy, Nrm, Oca2, Pam, Paqr7, Pcbp4, Pclaf,
Pcna, Pctp, Penk, Pitrm1, Pknox1, Plk1, Pm20d1, Pmel, Rbp7, Pom121, Ppp5c, Prc1, Psip1, Ptgds, Rab40b, Racgap1, Rb1, Rhbg, Robo1, Rps13, Rrm1, Rsrp1, Sat1, Scd1, Scd2,
Tdh, Selenbp1, Selenoh, Serpinb3c, Sftpb, Siva1, Ska2, Skp1, Slc15a2, Slc45a2, Slc7a8, Smc2, Smc4, Smpd1, Soat1, Sostdc1, Sp6, Stfa3, Stmn1, Supt16, Susd4, Syce2, Tagln, Tbx6, Tcf19,
Tctn2, Tdp2, Tesc, Tgif2, Them4, Tk1, Tle6, Tm7sf2, Tmt1a2, Trpm1, Tsc22d3, Ttc8, Tyr, Tyrp1, Ube2c, Ube2t, Uhrf1, Wif1, Rad51, Zbtb17, Zfp146, Zfp275, Zwilch

Gene list: Erbb2 druginhibition mouse GSE4066 sample 1853
Study: GSE4066
